Set: GSE250534_2_v_3_cabergoline_mouse
Species: Mus musculus (genes given as human orthologs)
Database: Harmonizome dataset RummaGEO Drug Perturbation Signatures
Description: post lactation organoids brca1/p53 deficient multiparous mice (60 days) mult lact] mammary gland untreated 60 day involution period vs cabergoline treated post lactation organoids brca1/p53 deficient multiparous mice (1 day) 1 cab 1inv] mammary gland (0.2 mg/kg) day involution period (RummaGEO, )
Study: GSE250534
Link: https://rummageo.com/term-search?q=GSE250534
Set type: drug perturbation
Association: gene-drug perturbation associations by differential expression of gene following drug perturbation
Measurement: gene expression by RNA-seq

Increased expression (590):
GALC, PTMA, CCDC25, SESN2, PPIG, PPP1R14D, NEDD8, RAB6A, CD2AP, XKR9, RBM17, SCYL2, IKZF5, MTNR1B, UBXN4, CCDC6, PSMC5, TMEM33, TAF13, PINLYP, CUL4B, QSOX1, CRISP1, CFDP1, MED8,
SNW1, TOM1, UTS2B, TSLIG3B, BUD31, MRPL39, GOLPH3L, CCPG1, PLA2G15, C19orf53, HMGN1, ELL2, UBXN2A, CSN2, PRRG4, EPCAM, FBXO22, BRI3, PRKX, FNDC3A, ANAPC13, CGGBP1, SEC24A, AVL9, SLC39A8,
RPL7A, HOOK1, PNRC1, VPS50, MYL6, PIK3CB, PSMC2, BNIP5, SLC26A1, S1PR2, CCR1, RTN3, NDUFA13, VPS72, RRBP1, SERPINB11, GJB2, SBDS, PIK3C2A, NHLRC3, RNASET2, EDEM3, LAMTOR1, C9orf78, KIAA1958,
CSNK2B, PIP5K1B, EEF1E1, HIGD2A, SFMBT1, SGPP1, CACUL1, EIF5B, ARFGEF3, SEC63, IGBP1, RNASEK, ITLN1, GSR, HSPA4L, SEPHS2, GDPD5, PTGES3, SLC40A1, RPL24, ARFGAP3, WAPL, TSG101, SLC31A2, UBE2M,
YWHAZ, ATOX1, CTSL, DNTTIP2, SRP9, GSPT1, CCP110, GPR31, NEK5, PRDX4, ZFAND2A, NRAS, UFSP2, COMMD9, CTSC, HNRNPAB, MAL2, YIPF4, TLR3, NDUFA3, HMGB3, DBI, CNNM2, RPS13, DNAJB9,
SAP130, ERBIN, PRSS8, RPL28, ATP2C1, PHAX, CRABP1, SDCBP, MRPS31, ANKLE2, PSRC1, FAM241B, SEC22B, C1GALT1, MAN1A2, PGLYRP4, MED29, BEX3, MAP3K1, RBIS, GCC2, RPL21, PSMC4, EPS8L3, ATXN7L3B,
C3orf52, OR2D3, C2orf72, STK39, MRPS21, TMEM63A, CXCL17, POLR1G, MIA3, ABHD5, TMEM144, FTH1, ASAH1, RPE, TMEM258, STRN, GOLT1B, ACE, CTSZ, LARP4, CEL, BASP1, FOLR1, HNRNPU, SEPTIN2,
CTSB, GPR160, ABO, ATP6AP2, PPDPF, TIMP1, MUC7, PNN, TMEM167B, NDUFA2, SLC41A2, RBM8A, SERF2, OGFRL1, STAM, ATP12A, AKIP1, ARFGEF1, KRT25, DYNLRB1, EIF2S2, UBXN8, DNAJA1, TXNDC9, TCEAL9,
CLCN3, NDUFA1, GLRX, UHRF2, RASA1, FAXC, AQP9, RPL23A, CEP70, GRINA, SAP30, GDPD2, CFAP68, TRAM1, CYP24A1, DNAJB11, TOPORS, IK, SERPINB5, RPS28, SLC29A4, HBP1, HRAS, SSU72, TMED5,
MAP1LC3A, MEA1, LRRC8B, C5orf15, PEDS1, GALNT1, TALDO1, MANF, PHF3, VPS4B, FAM199X, SLC17A5, RPL36AL, PSEN1, NDUFV3, GLMP, ADAM9, CLCN5, RHOC, MTHFD2L, PSMA4, HMOX1, STT3B, STAU1, LRRC8D,
APOBR, ALG5, WASHC5, CLN5, EIF4G2, DNTTIP1, CTSA, JKAMP, PAIP1, SLPI, RARS1, RNF144B, LAMTOR2, PPP1R14B, TMEM115, RNF148, C6orf62, TMEM64, SFRP2, IL1RAP, VPS26A, PDCL, NSRP1, AIMP1, YTHDF3,
CSN1S1, TEX264, CTSD, ZNF48, TIMM13, KIF5B, EIF3L, SLC5A8, MRPL21, TC2N, GTF2H1, FTL, SLC6A14, TMEM192, CLN3, COPS3, NCOA6, MARK4, GOLGA3, MIF, SYT9, RCOR1, SPPL2A, MGAT4A, JCHAIN,
ACSL4, NPAS2, SLC39A6, POLR2I, MGAM, KCNJ15, LARS2, KRT78, BBLN, GSK3B, FBXW9, CD14, MRPS18A, ATP6V0E1, SHTN1, RNASE1, PLET1, SLC29A3, SMPDL3A, FOXN4, CANX, PSMD12, WDR26, LLPH, AFF4,
ATP13A3, ZNF22, FRK, MARCHF5, YIF1A, RPL27A, ATP6V0D1, LEO1, CDC34, MOB1B, AKAP9, RPL23, ACOX2, PSMD7, KIF16B, ATP5MF, PLEKHA5, MIA2, ENOX2, TFG, ADGRF1, COPB1, CLTC, BTG3, NUCB2,
WFDC3, UBE2J1, S100A13, ANTXRL, MUC1, TMF1, HSBP1, IER3IP1, GCK, PDCD4, RNF149, PPIA, VPS36, RAD23B, CMPK1, DNAJC8, H2AJ, MYL12B, TRIP11, AZIN1, MRPL51, ELOB, CPOX, TRAPPC6A, SEC62,
EIF4EBP1, GNPDA1, RAB7A, MINDY2, RPL36A, RAMAC, FRG1, FNBP1L, ATP6V1F, TAX1BP1, S100A14, EIF3A, AZIN2, SOD1, TRAPPC3L, NFE2L2, TMPRSS4, USP30, SRP72, TNFRSF12A, FAR1, APOC1, RNF6, EIF4G1, HARS1,
ARF1, TXN, EIF4A1, CPSF4L, SLC30A2, CLTA, MDM2, ARID5B, POLR2J, MRPS2, TLR2, TP53INP1, PSMD8, TNP1, PDCD5, CHMP2B, NFIL3, SLCO4C1, MRPL54, ODAM, CSTB, FAM8A1, B2M, TBCB, IGSF8,
DPY30, RPS27L, VOPP1, EIF2AK2, EBP, DENR, TMEM183A, CLDND1, NOBOX, PI4K2B, NRIP1, FYB2, C6orf120, ACTR1A, SLU7, WFDC12, PRORP, MRPL9, RPL15, GNG5, NIPAL2, CHMP1B, SYT12, BICDL2, SREK1IP1,
GPKOW, SLC26A7, RFK, COPB2, PPP2CB, TGFBR1, ATP5IF1, ROMO1, ST6GALNAC2, GNAI3, S100A11, TMED2, CCNC, PDCD6IP, SLK, IRGQ, YPEL5, BAK1, ZMAT3, LRRC8E, SOX4, CAPRIN1, CWC15, ZBTB33, COMMD3,
FAM50A, ORMDL2, PCBP1, TRIB3, SVBP, WBP2, DERL3, AP3S1, ZMIZ1, EDF1, EI24, IREB2, NUPR1, LTF, PPT1, AGPS, SFTPD, PBRM1, PFDN1, NEK7, ZFAND2B, CCZ1, IL19, TMED10, PSMC1,
NIPA2, MMP12, GOLGA5, ORM1, LSM7, CMTM1, TRIAP1, PYROXD1, MRPL52, POLR3D, MEIG1, GPA33, SQSTM1, TXNRD1, IRX1, DAZAP2, CIRSR, ARF4, TMED7, PPP1R10, PSMA7, TXNDC17, TMEM210, ENTPD3, NUS1,
SERF1B, SLC10A3, RNFT1, RPL31, CINP, TAC1, DIPK1A, ZBTB41, AGTRAP, SYCP3, ATP2C2, TAB2, CACYBP, RPL41, LALBA, MED21, RAB9A, BRICD5, ZNHIT1, PLSCR5, OSTN, PAWR, COX5B, PRDM4, NSFL1C,
CD24, SLC5A3, TOMM7, SFR1, PIGR, DCUN1D1, UBQLN2, CERS2, ATP6V1G1, KCNK5, ARPC3, ANKRD22, ELOVL1, MUC15, MFSD1, SLC16A9, SLC19A2, ERO1A, RPL36, PAPOLA, CP, CNOT7, PSMB2, ERGIC2, POLR2L,
PTP4A1, TMEM102, YWHAH, RPS27A, MRPL2, NARS1, COPS9, CCL28, ACBD7, DDR1, CLCA2, DLG1, ANO10, TMEM238, PDZD11

Decreased expression (67):
- DISC1 (DISC1 scaffold protein)
- LHFPL4 (LHFPL tetraspan subfamily member 4)
- AMPD3 (adenosine monophosphate deaminase 3)
- CCDC14 (coiled-coil domain containing 14)
- SLC6A6 (solute carrier family 6 member 6)
- TMEM217B (transmembrane protein 217B)
- SARM1 (sterile alpha and TIR motif containing 1)
- TSPAN5 (tetraspanin 5)
- RASA4 (RAS p21 protein activator 4)
- NUP133 (nucleoporin 133)
- AKT2 (AKT serine/threonine kinase 2)
- RND1 (Rho family GTPase 1)
- DHODH (dihydroorotate dehydrogenase (quinone))
- LAPTM4B (lysosomal protein transmembrane 4 beta)
- DMTN (dematin actin binding protein)
- AGPAT4 (1-acylglycerol-3-phosphate O-acyltransferase 4)
- RNF215 (ring finger protein 215)
- ARMCX2 (armadillo repeat containing X-linked 2)
- INPP4A (inositol polyphosphate-4-phosphatase type I A)
- SIRAL2 (SIR2 antiphage like 2)
- RIPPLY3 (ripply transcriptional repressor 3)
- CUL9 (cullin 9)
- CATSPERG (catsper channel auxiliary subunit gamma)
- AKR1D1 (aldo-keto reductase family 1 member D1)
- MMAB (metabolism of cobalamin associated B)
- CCDC85B (coiled-coil domain containing 85B)
- DLG4 (discs large MAGUK scaffold protein 4)
- TUBA1A (tubulin alpha 1a)
- PKD1 (polycystin 1, transient receptor potential channel interacting)
- CERKL (CERK like autophagy regulator)
- PRKAR1A (protein kinase cAMP-dependent type I regulatory subunit alpha)
- KIF5C (kinesin family member 5C)
- NSUN4 (NOP2/Sun RNA methyltransferase 4)
- TANGO6 (transport and golgi organization 6 homolog)
- CSRNP1 (cysteine and serine rich nuclear protein 1)
- ARMC6 (armadillo repeat containing 6)
- ADRB2 (adrenoceptor beta 2)
- SYNE3 (spectrin repeat containing nuclear envelope family member 3)
- PPP1R12C (protein phosphatase 1 regulatory subunit 12C)
- C1QTNF12 (C1q and TNF related 12)
- TMEM200B (transmembrane protein 200B)
- H6PD (hexose-6-phosphate dehydrogenase/glucose 1-dehydrogenase)
- GEMIN4 (gem nuclear organelle associated protein 4)
- ACSF2 (acyl-CoA synthetase family member 2)
- NMNAT2 (nicotinamide nucleotide adenylyltransferase 2)
- SKI (SKI proto-oncogene)
- CORO1C (coronin 1C)
- LYRM1 (LYR motif containing 1)
- TAOK2 (TAO kinase 2)
- PLCD1 (phospholipase C delta 1)
- RFX2 (regulatory factor X2)
- URGCP (upregulator of cell proliferation)
- FBXO21 (F-box protein 21)
- MAPK8IP3 (mitogen-activated protein kinase 8 interacting protein 3)
- SLC7A14 (solute carrier family 7 member 14)
- GRIK5 (glutamate ionotropic receptor kainate type subunit 5)
- MUS81 (MUS81 structure-specific endonuclease subunit)
- DUSP1 (dual specificity phosphatase 1)
- VPS13D (vacuolar protein sorting 13 homolog D)
- TRMT2B (tRNA methyltransferase 2B)
- GGT5 (gamma-glutamyltransferase 5)
- PRMT7 (protein arginine methyltransferase 7)
- ADCY5 (adenylate cyclase 5)
- TTC39C (tetratricopeptide repeat domain 39C)
- POFUT1 (protein O-fucosyltransferase 1)
- ACAP3 (ArfGAP with coiled-coil, ankyrin repeat and PH domains 3)
- NR4A1 (nuclear receptor subfamily 4 group A member 1)
